Set: CRCGN015_MCF10A.TP53.M_24H:D12
Species: Homo sapiens
Database: Harmonizome dataset Carcinogenome Chemical Perturbation Carcinogenicity Signatures
Description: metronidazole 11.5 um perturbation at 24 h in MCF10A.TP53.M (Carcinogenome)
Set type: small molecule perturbation
Association: gene-small molecule perturbation associations by differential expression of gene following small molecule perturbation
Measurement: gene expression by L1000 assay

Increased expression (26):
CNPY3 CARMIL1 APBB2 CCNF AGR2 FYN ACAA1 FGFR4 TBC1D31 WIF1 PLEKHJ1 CERK UGT2B28 CCDC91 RNF38 KYAT1 RCBTB1 ASXL2 PEX2 WDR7 FAM50B PHF21A RBMS3 DYNC1LI1 MDN1
GARRE1

Decreased expression (29):
PMM2 RNF167 AKR7A2 ACOT9 TM9SF3 HMG20B CDC45 UQCR10 FOS EXOSC4 TUBA4A ERC2 PDXDC1 AKR7A3 PRDX4 TMEM186 SORBS3 SHARPIN MTERF3 TCEAL9 GRN SGK1 RPS6KB2 GRWD1 PRKAB1
CAPN2 TMEM255A RAD51C BCL7C
